Organism: Homo sapiens
Source: Harmonizome dataset Tahoe Therapeutics Tahoe 100M Perturbation Atlas
Set type: drug perturbation
Association: gene-drug perturbation associations by differential expression of gene following drug perturbation
Measurement: gene expression by RNA-seq

Increased expression (100):
- SSBP2 (single stranded DNA binding protein 2)
- ZNF292 (zinc finger protein 292)
- NAMPT (nicotinamide phosphoribosyltransferase)
- RBMS3 (RNA binding motif single stranded interacting protein 3)
- ANK2 (ankyrin 2)
- RPS6 (ribosomal protein S6)
- B2M (beta-2-microglobulin)
- ERO1A (endoplasmic reticulum oxidoreductase 1 alpha)
- KMT2E (lysine methyltransferase 2E (inactive))
- PNISR (PNN interacting serine and arginine rich protein)
- RBPJ (recombination signal binding protein for immunoglobulin kappa J region)
- QKI (QKI, KH domain containing RNA binding)
- SAMD4A (sterile alpha motif domain containing 4A)
- DENND4A (DENN domain containing 4A)
- GARS1 (glycyl-tRNA synthetase 1)
- CRIM1 (cysteine rich transmembrane BMP regulator 1)
- SEMA3A (semaphorin 3A)
- CCNL1 (cyclin L1)
- RNF145 (ring finger protein 145)
- PPP2R2A (protein phosphatase 2 regulatory subunit Balpha)
- RPS19 (ribosomal protein S19)
- RBM39 (RNA binding motif protein 39)
- NCKAP1 (NCK associated protein 1)
- OGA (O-GlcNAcase)
- CLIP1 (CAP-Gly domain containing linker protein 1)
- RTN4 (reticulon 4)
- MTHFD1L (methylenetetrahydrofolate dehydrogenase (NADP+ dependent) 1 like)
- ABCA5 (ATP binding cassette subfamily A member 5)
- WSB1 (WD repeat and SOCS box containing 1)
- NFIA (nuclear factor I A)
- XPO1 (exportin 1)
- MSI2 (musashi RNA binding protein 2)
- PTBP2 (polypyrimidine tract binding protein 2)
- RPL35A (ribosomal protein L35a)
- ARID4B (AT-rich interaction domain 4B)
- GOLGA4 (golgin A4)
- SREBF2 (sterol regulatory element binding transcription factor 2)
- KDM3A (lysine demethylase 3A)
- IBTK (inhibitor of Bruton tyrosine kinase)
- ZMYM2 (zinc finger MYM-type containing 2)
- RPS2 (ribosomal protein S2)
- HDAC9 (histone deacetylase 9)
- MED13L (mediator complex subunit 13L)
- RPS3 (ribosomal protein S3)
- PABPC1 (poly(A) binding protein cytoplasmic 1)
- RPL37A (ribosomal protein L37a)
- CDC73 (cell division cycle 73)
- NCOR1 (nuclear receptor corepressor 1)
- MDM2 (MDM2 proto-oncogene)
- MATR3 (matrin 3)
- FAM162A (family with sequence similarity 162 member A)
- RAB6A (RAB6A, member RAS oncogene family)
- RPLP0 (ribosomal protein lateral stalk subunit P0)
- TXNIP (thioredoxin interacting protein)
- RPL11 (ribosomal protein L11)
- RPL26 (ribosomal protein L26)
- HSPA4L (heat shock protein family A (Hsp70) member 4 like)
- PUM2 (pumilio RNA binding family member 2)
- PRRC2C (proline rich coiled-coil 2C)
- KDM6A (lysine demethylase 6A)
- ARL15 (ARF like GTPase 15)
- FHIT (fragile histidine triad diadenosine triphosphatase)
- MT2A (metallothionein 2A)
- NAP1L1 (nucleosome assembly protein 1 like 1)
- UBR5 (ubiquitin protein ligase E3 component n-recognin 5)
- FTL (ferritin light chain)
- PGK1 (phosphoglycerate kinase 1)
- WAC (WW domain containing adaptor with coiled-coil)
- HELZ (helicase with zinc finger)
- EPB41 (erythrocyte membrane protein band 4.1)
- RPL36 (ribosomal protein L36)
- UBE2D3 (ubiquitin conjugating enzyme E2 D3)
- HSPA9 (heat shock protein family A (Hsp70) member 9)
- MKLN1 (muskelin 1)
- VAPA (VAMP associated protein A)
- TAF1D (TATA-box binding protein associated factor, RNA polymerase I subunit D)
- HIF1A (hypoxia inducible factor 1 subunit alpha)
- INPP4B (inositol polyphosphate-4-phosphatase type II B)
- SQSTM1 (sequestosome 1)
- HILPDA (hypoxia inducible lipid droplet associated)
- HMGCS1 (3-hydroxy-3-methylglutaryl-CoA synthase 1)
- RPL34 (ribosomal protein L34)
- FAM13A (family with sequence similarity 13 member A)
- PIAS1 (protein inhibitor of activated STAT 1)
- ITFG1 (integrin alpha FG-GAP repeat containing 1)
- GPCPD1 (glycerophosphocholine phosphodiesterase 1)
- CNOT6L (CCR4-NOT transcription complex subunit 6 like)
- RPS8 (ribosomal protein S8)
- ZBTB10 (zinc finger and BTB domain containing 10)
- PLCE1 (phospholipase C epsilon 1)
- P4HA1 (prolyl 4-hydroxylase subunit alpha 1)
- EIF1 (eukaryotic translation initiation factor 1)
- SCAF11 (SR-related CTD associated factor 11)
- RPS12 (ribosomal protein S12)
- TCF12 (transcription factor 12)
- RUSC2 (RUN and SH3 domain containing 2)
- DDIT4 (DNA damage inducible transcript 4)
- RSRC2 (arginine and serine rich coiled-coil 2)
- CREBRF (CREB3 regulatory factor)
- ELOVL5 (ELOVL fatty acid elongase 5)

Decreased expression (100):
VCL PKM NFAT5 B3GALT1 BMP10 PDE4D PTMA AHNAK ENOX1 CCND1 GLI3 FLNB EGFR NPAS2 NBEA ADAM10 DUSP4 CPED1 SCD GLI2 FOXP1 AGAP1 PDE4B BMP2K MKI67
ZMYND8 MYO5C SHC1 CYB5B PHLDA1 MINDY2 DUSP6 PRG2 CITED2 LOXL3 SPRY4 TM4SF1 TSC22D1 UNC13A TNFRSF11B ECT2 TEAD1 PYGB ALDH1A2 EZR TAS2R14 PIWIL1 GSE1 NFE2L2 NCEH1
LOC102724023 LOC112694756 MICAL2 PRUNE2 PDE7B TBC1D22A RFC3 NAV2 GNB1 HJURP FER1L6 POTEF CALM2 EEF1A1 EBNA1BP2 TTC28 TMSB4X TOP2A TUBA1B CENPF EIF4G3 HDLBP ALDH3A2 UBC SPATS2L
SEPTIN9 SRRM2 DPYD GALNT10 TOB1 TASOR2 EEF1G SMNDC1 ITGA10 TUBB4B TRIM24 INTS6 SDK1 TPM4 DOCK1 SETX DDAH1 CACNB4 CALM1 ZNF438 MYO5A SMC4 EIF4G2 ARL4C HNRNPA2B1

Gene set: Cobimetinib_SNU-1
Cobimetinib perturbation in SNU-1 cell line (Tahoe Therapeutics)
